Set: Fluvoxamine_SNU-1
Species: Homo sapiens
Database: Harmonizome dataset Tahoe Therapeutics Tahoe 100M Perturbation Atlas
Description: Fluvoxamine perturbation in SNU-1 cell line (Tahoe Therapeutics)
Set type: drug perturbation
Association: gene-drug perturbation associations by differential expression of gene following drug perturbation
Measurement: gene expression by RNA-seq

Increased expression (100):
FLNB, PYGB, CAMTA1, SOX6, PRELID2, ITGB1, RPL3, ADAM10, AGAP1, GLI2, GNPDA1, TJP1, NBAS, CACNB4, GBE1, PDGFC, EGFR, CRIM1, TBC1D22A, ZEB1, HIVEP2, PDE4B, DSCAM, EEF1A1, LPP,
TMEM65, KDM3A, TGFBR3, HDAC9, MSI2, VCL, AHNAK, PLXNA1, SMYD3, PICALM, YEATS2, SAMD4A, PDE4D, IMMP2L, UBR5, ZNF292, NBEA, ZMIZ1, EML4, DENND1A, GSE1, SBF2, SREBF2, JMJD1C, PIWIL1,
EIF4A2, NUP58, SPTAN1, CDC73, GSK3B, FHIT, LOXL3, IGF1R, MYOF, FAT1, ANKRD36, SFPQ, AMOTL2, CAMK1D, TTC28, ELOVL5, MGAT5, KDM4C, HDLBP, VPS13A, EFNA5, KDM6A, FNIP1, BMP2K, FLNA,
HOOK2, KDM4B, NCKAP1, CD47, CABIN1, TBL1XR1, INPP4B, TENT4A, PTK2, NFIA, SMG1, SMAD6, OGT, CTIF, TXNRD1, CASC3, CNOT1, ZMYM2, ANKRD11, DLG1, NCEH1, FNDC3B, TMEM39A, AUH, ADAM9

Decreased expression (100):
- PTMA (prothymosin alpha)
- GAPDH (glyceraldehyde-3-phosphate dehydrogenase)
- RPS6 (ribosomal protein S6)
- TPT1 (tumor protein, translationally-controlled 1)
- RPS8 (ribosomal protein S8)
- RPL35A (ribosomal protein L35a)
- S100A6 (S100 calcium binding protein A6)
- HSP90B1 (heat shock protein 90 beta family member 1)
- HSPA5 (heat shock protein family A (Hsp70) member 5)
- PABPC1 (poly(A) binding protein cytoplasmic 1)
- RPLP1 (ribosomal protein lateral stalk subunit P1)
- ACTG1 (actin gamma 1)
- RPL34 (ribosomal protein L34)
- RPS19 (ribosomal protein S19)
- HSP90AA1 (heat shock protein 90 alpha family class A member 1)
- RPL12 (ribosomal protein L12)
- RPL31 (ribosomal protein L31)
- RPLP0 (ribosomal protein lateral stalk subunit P0)
- RPL26 (ribosomal protein L26)
- RPLP2 (ribosomal protein lateral stalk subunit P2)
- RPL11 (ribosomal protein L11)
- RPL19 (ribosomal protein L19)
- RPS23 (ribosomal protein S23)
- RPS3 (ribosomal protein S3)
- EIF1 (eukaryotic translation initiation factor 1)
- PFN1 (profilin 1)
- RPS13 (ribosomal protein S13)
- B2M (beta-2-microglobulin)
- RPS12 (ribosomal protein S12)
- RPL23 (ribosomal protein L23)
- RPL9 (ribosomal protein L9)
- TMSB4X (thymosin beta 4 X-linked)
- RPL37A (ribosomal protein L37a)
- RPL36 (ribosomal protein L36)
- RPS25 (ribosomal protein S25)
- RPS27A (ribosomal protein S27a)
- HSPD1 (heat shock protein family D (Hsp60) member 1)
- HSPB1 (heat shock protein family B (small) member 1)
- S100A9 (S100 calcium binding protein A9)
- FTL (ferritin light chain)
- RPL7A (ribosomal protein L7a)
- TMSB10 (thymosin beta 10)
- RPL32 (ribosomal protein L32)
- MT2A (metallothionein 2A)
- TAF1D (TATA-box binding protein associated factor, RNA polymerase I subunit D)
- PKM (pyruvate kinase M1/2)
- RPS29 (ribosomal protein S29)
- S100A4 (S100 calcium binding protein A4)
- RPL28 (ribosomal protein L28)
- RPS14 (ribosomal protein S14)
- RPL8 (ribosomal protein L8)
- RPS21 (ribosomal protein S21)
- NAP1L1 (nucleosome assembly protein 1 like 1)
- NUCKS1 (nuclear casein kinase and cyclin dependent kinase substrate 1)
- RPL7 (ribosomal protein L7)
- RPL27A (ribosomal protein L27a)
- ARL4C (ARF like GTPase 4C)
- RPL13A (ribosomal protein L13a)
- S100A10 (S100 calcium binding protein A10)
- HSP90AB1 (heat shock protein 90 alpha family class B member 1)
- POTEF (POTE ankyrin domain family member F)
- PRDX2 (peroxiredoxin 2)
- RPS27 (ribosomal protein S27)
- RPS16 (ribosomal protein S16)
- RPS24 (ribosomal protein S24)
- EEF1G (eukaryotic translation elongation factor 1 gamma)
- RPL5 (ribosomal protein L5)
- RPL35 (ribosomal protein L35)
- HMGA1 (high mobility group AT-hook 1)
- CPED1 (cadherin like and PC-esterase domain containing 1)
- SCD (stearoyl-CoA desaturase)
- RPL18 (ribosomal protein L18)
- PDIA3 (protein disulfide isomerase family A member 3)
- GNAS (GNAS complex locus)
- RACK1 (receptor for activated C kinase 1)
- MYL12B (myosin light chain 12B)
- RPS2 (ribosomal protein S2)
- ARL6IP1 (ARL6 interacting reticulophagy regulator 1)
- RPS5 (ribosomal protein S5)
- RPS10 (ribosomal protein S10)
- RPS11 (ribosomal protein S11)
- RPS17 (ribosomal protein S17)
- CALM1 (calmodulin 1)
- ANXA1 (annexin A1)
- RSL1D1 (ribosomal L1 domain containing 1)
- EIF2S2 (eukaryotic translation initiation factor 2 subunit beta)
- ATF4 (activating transcription factor 4)
- RPS15 (ribosomal protein S15)
- LDHA (lactate dehydrogenase A)
- RPL30 (ribosomal protein L30)
- RPL37 (ribosomal protein L37)
- RPL36A (ribosomal protein L36a)
- SERPINB1 (serpin family B member 1)
- UQCRB (ubiquinol-cytochrome c reductase binding protein)
- GARS1 (glycyl-tRNA synthetase 1)
- RPL17-C18orf32 (RPL17-C18orf32 readthrough)
- RPS4X (ribosomal protein S4 X-linked)
- RPS20 (ribosomal protein S20)
- LOC102724023 (glutamine amidotransferase class 1 domain containing 3B)
- DUSP6 (dual specificity phosphatase 6)
